Organism: Homo sapiens
Source: Harmonizome dataset CMAP Signatures of Differentially Expressed Genes for Small Molecules
Set type: small molecule perturbation
Association: gene-small molecule associations by differential expression of gene following small molecule perturbation
Measurement: gene expression by microarray

Increased expression (98):
- AADAC (arylacetamide deacetylase)
- ACSS3 (acyl-CoA synthetase short chain family member 3)
- AHI1 (Abelson helper integration site 1)
- ANK3 (ankyrin 3)
- APOM (apolipoprotein M)
- ATP2B2 (ATPase plasma membrane Ca2+ transporting 2)
- BANK1 (B cell scaffold protein with ankyrin repeats 1)
- BNC2 (basonuclin zinc finger protein 2)
- BRF1 (BRF1 general transcription factor IIIB subunit)
- CACNB1 (calcium voltage-gated channel auxiliary subunit beta 1)
- CD1E (CD1e molecule)
- CDKL5 (cyclin dependent kinase like 5)
- CHRM4 (cholinergic receptor muscarinic 4)
- CHRNA3 (cholinergic receptor nicotinic alpha 3 subunit)
- CNKSR2 (connector enhancer of kinase suppressor of Ras 2)
- COL4A3 (collagen type IV alpha 3 chain)
- CSPG4 (chondroitin sulfate proteoglycan 4)
- CYP3A5 (cytochrome P450 family 3 subfamily A member 5)
- DAPK3 (death associated protein kinase 3)
- DDR1 (discoidin domain receptor tyrosine kinase 1)
- DHX57 (DExH-box helicase 57)
- DLG3 (discs large MAGUK scaffold protein 3)
- EFNB3 (ephrin B3)
- ETV7 (ETS variant transcription factor 7)
- FBXL7 (F-box and leucine rich repeat protein 7)
- FGFR2 (fibroblast growth factor receptor 2)
- FHL1 (four and a half LIM domains 1)
- FLJ11292
- FRMD8 (FERM domain containing 8)
- GALNT8 (polypeptide N-acetylgalactosaminyltransferase 8)
- GPD1 (glycerol-3-phosphate dehydrogenase 1)
- HACD1 (3-hydroxyacyl-CoA dehydratase 1)
- HAMP (hepcidin antimicrobial peptide)
- HBE1 (hemoglobin subunit epsilon 1)
- HS3ST2 (heparan sulfate-glucosamine 3-sulfotransferase 2)
- KCNJ14 (potassium inwardly rectifying channel subfamily J member 14)
- KLF3 (KLF transcription factor 3)
- LGR5 (leucine rich repeat containing G protein-coupled receptor 5)
- LHPP (phospholysine phosphohistidine inorganic pyrophosphate phosphatase)
- LOXL2 (lysyl oxidase like 2)
- LOXL3 (lysyl oxidase like 3)
- LPAR1 (lysophosphatidic acid receptor 1)
- LRRFIP1 (LRR binding FLII interacting protein 1)
- MAGEA5P (MAGE family member A5, pseudogene)
- MOBP (myelin associated oligodendrocyte basic protein)
- MYO1B (myosin IB)
- NCLN (nicalin)
- NEBL (nebulette)
- NRCAM (neuronal cell adhesion molecule)
- OSBP2 (oxysterol binding protein 2)
- OXCT2 (3-oxoacid CoA-transferase 2)
- PAX2 (paired box 2)
- PDCD6 (programmed cell death 6)
- PDE8B (phosphodiesterase 8B)
- PLA2G6 (phospholipase A2 group VI)
- PLAAT1 (phospholipase A and acyltransferase 1)
- PRPH2 (peripherin 2)
- PRSS16 (serine protease 16)
- RAB13 (RAB13, member RAS oncogene family)
- RBMS3 (RNA binding motif single stranded interacting protein 3)
- RDH16 (retinol dehydrogenase 16)
- RET (ret proto-oncogene)
- RGS12 (regulator of G protein signaling 12)
- RHOBTB3 (Rho related BTB domain containing 3)
- RPL10L (ribosomal protein L10 like)
- RPS4Y1 (ribosomal protein S4 Y-linked 1)
- RSPH14 (radial spoke head 14 homolog)
- SAMD4A (sterile alpha motif domain containing 4A)
- SCG5 (secretogranin V)
- SCGB2A1 (secretoglobin family 2A member 1)
- SERPINE1 (serpin family E member 1)
- SHANK2 (SH3 and multiple ankyrin repeat domains 2)
- SLC17A7 (solute carrier family 17 member 7)
- SLC22A17 (solute carrier family 22 member 17)
- SLC35D2 (solute carrier family 35 member D2)
- SLCO2B1 (solute carrier organic anion transporter family member 2B1)
- SMAD3 (SMAD family member 3)
- SNCG (synuclein gamma)
- SPOCK2 (SPARC (osteonectin), cwcv and kazal like domains proteoglycan 2)
- SPPL2B (signal peptide peptidase like 2B)
- SSTR5 (somatostatin receptor 5)
- STEAP4 (STEAP4 metalloreductase)
- STK17A (serine/threonine kinase 17a)
- STX2 (syntaxin 2)
- SYNPO (synaptopodin)
- TCP10L3 (t-complex 10 like 3 (pseudogene))
- TFF2 (trefoil factor 2)
- TIMM8A (translocase of inner mitochondrial membrane 8A)
- TLR5 (toll like receptor 5)
- TMEM47 (transmembrane protein 47)
- TRAPPC9 (trafficking protein particle complex subunit 9)
- TULP1 (TUB like protein 1)
- VPS13B (vacuolar protein sorting 13 homolog B)
- VPS9D1 (VPS9 domain containing 1)
- WFDC2 (WAP four-disulfide core domain 2)
- XPNPEP1 (X-prolyl aminopeptidase 1)
- YBX2 (Y-box binding protein 2)
- ZNF444 (zinc finger protein 444)

Decreased expression (99):
- PSKH1 (protein serine kinase H1)
- KANSL1L (KAT8 regulatory NSL complex subunit 1 like)
- PCSK7 (proprotein convertase subtilisin/kexin type 7)
- CTSO (cathepsin O)
- DNMBP (dynamin binding protein)
- ARFGAP1 (ARF GTPase activating protein 1)
- IFT46 (intraflagellar transport 46)
- CDK3 (cyclin dependent kinase 3)
- DDN (dendrin)
- PRAMEF11 (PRAME family member 11)
- PFN2 (profilin 2)
- TM7SF2 (transmembrane 7 superfamily member 2)
- A1CF (APOBEC1 complementation factor)
- KIAA0753 (KIAA0753)
- CUL9 (cullin 9)
- CTSV (cathepsin V)
- PPP1R3C (protein phosphatase 1 regulatory subunit 3C)
- FBXL15 (F-box and leucine rich repeat protein 15)
- LRCH1 (leucine rich repeats and calponin homology domain containing 1)
- ID3 (inhibitor of DNA binding 3)
- CDK20 (cyclin dependent kinase 20)
- USP18 (ubiquitin specific peptidase 18)
- OR7E47P (olfactory receptor family 7 subfamily E member 47 pseudogene)
- ARMC6 (armadillo repeat containing 6)
- EDC4 (enhancer of mRNA decapping 4)
- ZNF493 (zinc finger protein 493)
- NBEAL2 (neurobeachin like 2)
- TUBB2A (tubulin beta 2A class IIa)
- FSTL3 (follistatin like 3)
- EEF2KMT (eukaryotic elongation factor 2 lysine methyltransferase)
- SAMD9 (sterile alpha motif domain containing 9)
- ECHDC2 (enoyl-CoA hydratase domain containing 2)
- PLEKHA5 (pleckstrin homology domain containing A5)
- TNFRSF10D (TNF receptor superfamily member 10d)
- PLCB3 (phospholipase C beta 3)
- SLC15A3 (solute carrier family 15 member 3)
- GABRB2 (gamma-aminobutyric acid type A receptor subunit beta2)
- RAB3A (RAB3A, member RAS oncogene family)
- MOCS3 (molybdenum cofactor synthesis 3)
- C10orf88 (chromosome 10 open reading frame 88)
- ZC4H2 (zinc finger C4H2-type containing)
- AGT (angiotensinogen)
- TRPV6 (transient receptor potential cation channel subfamily V member 6)
- PROCR (protein C receptor)
- FHL3 (four and a half LIM domains 3)
- CD1C (CD1c molecule)
- EXD3 (exonuclease 3'-5' domain containing 3)
- CHML (CHM like Rab escort protein)
- LOC390998
- NOD1 (nucleotide binding oligomerization domain containing 1)
- LIN7B (lin-7 cell polarity scaffold B)
- TRIM66 (tripartite motif containing 66)
- EEF1AKMT3 (EEF1A lysine methyltransferase 3)
- TNNT1 (troponin T1, slow skeletal type)
- CTAGE9 (CTAGE family member 9)
- TSPAN13 (tetraspanin 13)
- SLC12A6 (solute carrier family 12 member 6)
- TPBG (trophoblast glycoprotein)
- H2AC18 (H2A clustered histone 18)
- CYSLTR1 (cysteinyl leukotriene receptor 1)
- CPA4 (carboxypeptidase A4)
- H1-5 (H1.5 linker histone, cluster member)
- HAAO (3-hydroxyanthranilate 3,4-dioxygenase)
- TSPAN5 (tetraspanin 5)
- ALPK1 (alpha kinase 1)
- INO80D (INO80 complex subunit D)
- AVPI1 (arginine vasopressin induced 1)
- ZNF510 (zinc finger protein 510)
- C11orf68 (chromosome 11 open reading frame 68)
- ZKSCAN8 (zinc finger with KRAB and SCAN domains 8)
- RHOBTB1 (Rho related BTB domain containing 1)
- ITPKC (inositol-trisphosphate 3-kinase C)
- ZHX2 (zinc fingers and homeoboxes 2)
- MTA2 (metastasis associated 1 family member 2)
- RASAL1 (RAS protein activator like 1)
- METTL2B (methyltransferase 2B, tRNA N3-cytidine)
- NSUN6 (NOP2/Sun RNA methyltransferase 6)
- ANKFY1 (ankyrin repeat and FYVE domain containing 1)
- MACO1 (macoilin 1)
- PGGT1B (protein geranylgeranyltransferase type I subunit beta)
- TMEM39B (transmembrane protein 39B)
- PDE12 (phosphodiesterase 12)
- ADTRP (androgen dependent TFPI regulating protein)
- ZNF10 (zinc finger protein 10)
- ASPSCR1 (ASPSCR1 tether for SLC2A4, UBX domain containing)
- KIAA0319L (KIAA0319 like)
- LAMB3 (laminin subunit beta 3)
- BTBD18 (BTB domain containing 18)
- TMOD3 (tropomodulin 3)
- FAM50B (family with sequence similarity 50 member B)
- HOXA1 (homeobox A1)
- FURIN (furin, paired basic amino acid cleaving enzyme)
- RIN1 (Ras and Rab interactor 1)
- SCUBE3 (signal peptide, CUB domain and EGF like domain containing 3)
- GLCE (glucuronic acid epimerase)
- IFI44L (interferon induced protein 44 like)
- TBC1D17 (TBC1 domain family member 17)
- CHRNA10 (cholinergic receptor nicotinic alpha 10 subunit)
- MON1B (MON1 vesicular trafficking associated B)

Gene list: valproic acid-6168
